Organism: Mus musculus
Source: LncRNA2Target, expression changes after lncRNA knockdown or overexpression

Genes that go up (30):
- Adcy2 (adenylate cyclase 2)
- Akt1s1 (AKT1 substrate 1)
- Arid5a (AT-rich interaction domain 5A)
- Calm1 (calmodulin 1)
- Cdx1 (caudal type homeobox 1)
- Dus3l (dihydrouridine synthase 3 like)
- Eef1d (eukaryotic translation elongation factor 1 delta)
- Egr2 (early growth response 2)
- Evx1 (even-skipped homeobox 1)
- Hsph1 (heat shock 105kDa/110kDa protein 1)
- Krt28 (keratin 28)
- Loxl4 (lysyl oxidase-like 4)
- Lyz1 (lysozyme 1)
- Mrps7 (mitchondrial ribosomal protein S7)
- Nr1h3 (nuclear receptor subfamily 1, group H, member 3)
- Ntn3 (netrin 3)
- Pafah2 (platelet-activating factor acetylhydrolase 2)
- Pon2 (paraoxonase 2)
- Rab28 (RAB28, member RAS oncogene family)
- Rer1 (retention in endoplasmic reticulum sorting receptor 1)
- Rnf150 (ring finger protein 150)
- Rtl8c (retrotransposon Gag like 8C)
- Saxo6 (stabilizer of axonemal microtubules 6)
- Sp8 (trans-acting transcription factor 8)
- St3gal6 (ST3 beta-galactoside alpha-2,3-sialyltransferase 6)
- Thap1 (THAP domain containing, apoptosis associated protein 1)
- Tnfrsf11b (tumor necrosis factor receptor superfamily, member 11b (osteoprotegerin))
- Trmt10a (tRNA methyltransferase 10A)
- Tufm (Tu translation elongation factor, mitochondrial)
- Wars2 (tryptophanyl tRNA synthetase 2 (mitochondrial))

Genes that go down (19):
Cpne3, Ormdl2, Hacd4, B230219D22Rik, Haus3, Mcrip1, Sar1b, Arln, Tmem184b, Vmac, Nipsnap1, 2310010J17Rik, Pex39, Itga11, Echs1, Zfp90, Sh3gl2, L2hgdh, Fundc1

Experiment: linc1622 experiment 173
